# DUOXA1

Organism: Homo sapiens
Source: Harmonizome dataset LINCS L1000 CMAP CRISPR Knockout Consensus Signatures
Set type: gene perturbation
Association: gene-gene associations by differential expression of gene A following perturbation of gene B
Measurement: gene expression by L1000 assay

dual oxidase maturation factor 1. Dual oxidases DUOX1 and DUOX2 are NADPH oxidases which are involved in hydrogen peroxide production necessary for thyroid hormonogenesis. They form a heterodimer with specific maturation factors DUOXA1 and DUOXA2, respectively, which is essential for the maturation and function of the DUOX enzyme complexes. This gene encodes the DUOX1 activator or maturation factor DUOXA1. Rat studies identified a bidirectional promoter which controls the transcription of the DUOX1 and DUOXA1 genes. This protein is cotransported to the cell surface when coexpressed with DUOX1 and is retained in the endoplasmic reticulum when expressed without DUOX1 protein. The expression of this gene or the DUOX1 gene is not suppressed by thyroglobulin (Tg), a macromolecular precursor in thyroid hormone synthesis, while the expression of the DUOX2 and DUOXA2 are significantly suppressed by the Tg. This protein is also a p53-regulated neurogenic factor involved in p53 dependent neuronal differentiation. Multiple alternatively spliced transcript variants encoding different isoforms have been found for this gene. [provided by RefSeq, Jan 2013] (NCBI Entrez Gene Database, 90527)

Increased expression (250):
SPON1, POLE2, RPA3, ECI2, NUSAP1, RPS5, SKIC8, CCNA2, HOXB2, CETN2, ITGAE, DCK, TMEM14B, RCN2, PSMD10, TMEM158, AMH, GJA1, COMMD10, CD48, RNASE1, COPS4, CDKN3, TSPAN6, KIF20A,
CYBRD1, DMAC2L, PEX2, SKP1, ADH5, PPP3CA, HAT1, PTTG1, BIRC5, RBX1, SAR1B, CPA3, RNASE6, MAD2L1, DCXR, MAT2B, ITGB3BP, RGS1, RANBP1, RGCC, DLGAP5, FCER1A, NRGN, COMMD8, NUP37,
ATP5F1C, VBP1, BTG3, PCK1, CDCA4, CHN1, ARL3, EIF1AY, GPR65, NDUFB6, MRPL39, LAGE3, NTS, AKR7A2, CDKN2C, DLEU1, JCHAIN, KLRB1, PCLAF, NSL1, SRGN, ENO2, UQCRC2, ACP3, LSM2,
CXADR, TPGS2, HBB, GGH, ILF2, FABP5, OIP5, FGFR3, TXNDC9, HADHA, EEF1E1, TMEM126B, EVI2A, SAMSN1, CHKB, ASF1A, MRTFB, NDUFB5, NPY, PRKAR2B, ANKS1B, GSTO1, DEK, PDCD10, GLUD2,
B3GNT1, AK4, BCL11A, PRIM1, MED28, PPA2, MRPL17, ZNF652, TMSB15A, TMX1, MOCS2, MAP2K6, HPF1, CEL, S100A9, ENPP4, ATG5, ARPP19, GINS2, SPARCL1, THAP12, CNN3, RSL24D1, CD52, CDK1,
ABHD10, NEK2, PSMB3, SDHAF3, TMEM14A, CLNS1A, PPP3CB, LAPTM4B, MCM6, GEMIN2, RAD51C, ADI1, ADH1B, MRPL42, HSD17B8, NR2F1, COG7, PAICS, SLC26A2, MRPS16, SSR1, STEAP1, TDP1, DAZAP2, ATF1,
CLDND1, LYPLA1, SUMO3, COX7B, CNIH1, TMEM50B, PEA15, TLR4, HMMR, MUC16, PRKRA, RPP40, PRKACB, HIGD1A, SIVA1, SEPHS1, MRPS7, NUDT21, TAF9B, CLEC2B, SDHD, POLB, RMI1, PDE4B, NREP,
IDO1, GCA, DOK5, TMEM38B, ADK, CD59, MAPK1, HMGB3, PRKD3, MRPL19, APIP, HINT1, NQO2, FAM162A, IFT46, EAPP, SNRNP25, NDUFAB1, RHOA, GTF2A2, SLC37A4, PPP2R5C, GMNN, GLRX5, TIMM8B,
ATRAID, ABCC4, NDN, PPP2R3C, TMEM230, GINS1, SELENOP, TMED7, CD36, CNOT8, APOBEC3G, CKS1B, BANK1, CA2, TFDP1, CCNB1, PSMA2, UBE2N, EXTL2, GNG10, IGFBP2, WT1, CCNB2, CMC2, IDI1,
MRPS27, SAP30, AMD1, DNASE1L3, RNASEH2A, MRPS18B, NIPSNAP2, IFT52, CLCA1, NDUFA6, GLO1, RBBP4, RPL10A, C1orf54, DUT, AKAP7, CLC, TRIB2, AURKA, TCF21, CLIC5, ASNSD1, QDPR, SPARC, POP4

Decreased expression (249):
HSPA1A, CDKN1A, NEAT1, HMOX1, TNFRSF10B, CXCL5, HSPB8, RELB, MVP, IL32, TGFBI, PAN2, DUSP5, IFI27, HSPB1, XIC, MGLL, MX1, SLC38A1, TGFA, MICAL1, LIPG, DNAJB2, SQSTM1, AMOTL2,
IGF1R, INSR, TUFT1, GOLGA8A, PKD1P1, BCL3, PARP12, BMP2, CCL20, CXCL2, PLAAT3, PLXNB2, MYO6, TFPI2, HSPA6, IGF2R, LAMB3, AMIGO2, AGR2, RRBP1, GAREM1, ISG15, CUX1, MTUS1, PROM1,
DUSP4, HOXC6, NRCAM, AOPEP, RND3, MKNK2, LGALS3BP, EGR1, MINK1, SLC2A6, ABCC3, CRYAB, FLRT3, LAMC2, ACADVL, ECM1, TXNRD1, TIPARP, ASS1, INPP4B, KRT7, THBS4, RBPMS, MIR22HG, MCM2,
NPIPA1, PLCB4, EFNA1, GARS1, ACTN4, MAT2A, STX16, GADD45A, FNDC3B, CLIP2, MYC, CXCL8, PLOD3, SDC4, SLC7A5, EPHA2, GPRC5A, NPC1, LAMB1, TUBB2B, CTSL, SIK1, TNIP1, COL14A1, DST,
WDR45, UBA1, PLXND1, NAV2, AKAP12, SNRNP70, WASL, CDIPT, TNFAIP3, STK26, SLC19A2, YTHDF1, IFI6, LRP4, NBPF10, STAT6, RABEP2, ZYX, COL16A1, TCIRG1, UCP2, TIMP1, S100P, BIK, KCNJ16,
JAK1, ANO1, S100A11, PELI1, DGKD, BAG3, CDC34, CDV3, STS, SOX4, TMEM176B, DRAM1, AZGP1, IRS1, ACKR3, FHL2, MFSD1, FBXW7, FOXO3, BRD4, VPS37B, TRIM22, ZMAT3, PFKFB3, IFRD1,
TAP1, GOLGB1, CD55, COL9A3, P4HA2, CTSA, RIN2, RAP1GAP2, SLC12A2, OFD1, CDK5RAP3, PCSK5, HIP1R, MET, UPP1, MLXIP, DDX3X, ATF3, JUNB, NDRG1, RET, MAP4K4, PLXNA1, CEACAM6, CCN2,
LAMP1, NOTCH2NLA, TENT5A, TNNC1, SGK1, CARD10, ACTA1, KLHL24, SYNE1, BCAS1, CEBPB, MBNL2, CYTH1, TIMM17B, AKR1B10, CTSE, AACS, DOCK9, SLC6A14, RRAD, APOD, TNFAIP2, NECTIN2, ACAA1, PRKCSH,
PRRC2C, TNFSF13, ABLIM1, PMEPA1, ZBTB35, CEBPA, INPPL1, CLTB, EHD1, ERCC5, DNAJC2, HSPH1, ARHGEF2, SERPINB2, LCAT, POLDIP2, MYO1B, ADCY9, ITSN2, BTG2, CXCL1, IL6R, POU2AF1, RRAGC, PXDC1,
AKR1C2, BRD2, PDZK1IP1, RNF103, NT5E, PILRB, BAZ2B, SEC62, SPG7, DYNLL1, GALNT7, TFF1, SAMD4A, IGSF3, WARS1, CLDN1, PPFIA1, KPNB1, MYH9, OSBPL2, GBP2, GSTP1, KDM6B, PRSS8

Link: https://ncbi.nlm.nih.gov/gene/90527
